Organism: Mus musculus
Source: Enrichr library RummaGEO DrugPerturbations 2025
Set type: genes differentially expressed after treatment with a drug or compound
Resource: https://rummageo.com/

Up-regulated or higher (249):
Abi3bp, Acoxl, Acy3, Akap8, Alcam, Ang, Aplp2, Apmap, Arhgap1, Arhgap44, Arhgef38, Arhgef9, Arid2, Arl6ip1, Asah1, Asah2, Astn2, Asxl2, Atm, Atp6v1a, AW554918, Azin2, Bcas3, C2cd4d, Cadm1,
Card6, Cavin2, Cbx5, Ccdc152, Ccdc82, Ccni, Cd276, Cd81, Cd99l2, Cdc25b, Cdc42ep3, Cep72, Cers3, Cfap20dc, Cirbp, Cldn18, Cnksr3, Cnot6l, Col4a3, Col4a4, Col4a5, Col4a6, Colgalt2, Cox7a2l, Cped1,
Cplx2, Crebrf, Ctxn2, Dcaf11, Dcaf6, Ddb2, Dipk2b, Dlg3, Dnm3, Dpp4, Ebpl, Ecm2, Elovl5, Eme2, Enpep, Epb41l4a, Ephb6, Faah, Fam76b, Fbln5, Fgf1, Fgfr2, Fkbp9, Flcn, Gabarapl1,
Ganc, Gas6, Glb1l2, Glt1d1, Gnb4, Gpihbp1, Gpnmb, Gpr155, Gramd1b, Gstt1, Gulp1, Gzf1, Hacd3, Hc, Hdac11, Heph, Hexd, Hnmt, Cpd, Hp1bp3, Hs2st1, Hsd17b11, Igfbp2, Igsf3, Il17re,
Ing1, Insig1, Ip6k2, Irs1, Irx5, Itpr3, Klf11, Klk8, Lama3, Lamb3, Leprot, Malrd1, Mdk, Mettl27, Mfsd6, Mgrn1, Miga1, Mmp11, Mpv17l, Msh3, Msi2, Mtfr1l, Myct1, Myh13, Myl12b,
Myo1b, Nceh1, Nemp2, Nipa1, Nop53, Npnt, Npr2, Nr2c2, Nrep, Nt5e, Nxpe4, Ociad2, Ogn, Oxr1, P2rx3, Pamr1, Papln, Pcdh17, Pcmtd1, Pcmtd2, Pcyt1a, Pdgfd, Pdk1, Pdlim2, Phaf1,
Phex, Phf14, Pi4k2b, Pik3ca, Plekhh2, Pou2f1, Pou6f1, Ppfibp2, Pptc7, Prps2, Prxl2c, Pyroxd2, Rad21, Rad50, Rasgrf2, Rb1cc1, Rbm41, Rbp1, Rnase4, Rnf43, Rpa1, Rsad1, Rsu1, Rwdd2a, S100g,
Scai, Scpppq1, Sec16b, Sema3a, Sema3b, Sema3e, Sephs1, Setd3, Setx, Sgsh, Sh3gl2, Shprh, Slc12a6, Slc22a5, Slc25a53, Slc2a9, Slc30a8, Slc38a7, Slc4a5, Slc9b1, Smpdl3a, Snrnp200, Snx14, Sparcl1, Spock2,
Ss18, St3gal6, Stc1, Stmn2, Syf2, Syt14, Tafa1, Tesk2, Tgfbr3l, Thbs3, Thsd4, Timp2, Tlcd5, Tmed8, Tmem71, Tmem86a, Tmprss2, Tnrc6a, Trank1, Trim10, Trim23, Trnp1, Trpc7, Trpm7, Tsc1,
Ttc13, Tubgcp3, Txndc16, Uap1l1, Ubxn7, Uhmk1, Upk1b, Uri1, Uvssa, Vamp1, Vezt, Vps13b, Vps39, Wdr37, Wdr45, Wfdc1, Wnt9a, Xrn1, Xylt2, Zbtb20, Zbtb25, Zfp280c, Zfp512b, Zfp526

Down-regulated or lower (374):
Aacs, Aars1, Abcg1, Acaca, Acsm1, Adsl, Adtrp, Afg3l2, Ahsa1, Aimp2, Akt1s1, Aldh1a3, Alg3, Alg8, Alg9, Alpl, Ambp, Ammecr1, Ankrd22, Antxrl, Apba3, Arpc1b, Asprv1, Atic, Atp5f1b,
Aven, Bacc1, Bcl3, C5ar1, C5ar2, Cad, Calr, Cap2, Capns2, Ccdc22, Ccdc86, Ccl17, Ccl2, Ccnd3, Ccr1, Cd300lf, Cd33, Cdc34, Cdca7, Cdk2ap1, Cdk2ap2, Ch25h, Chchd1, Chid1, Chlsn,
Ckap4, Cldn2, Cldn3, Clpb, Clptm1l, Cluh, Cmtm6, Cnpy3, Col8a1, Cope, Coq2, Coq8b, Cox18, Cox5a, Cp, Cpne4, Cpt1b, Creb3l1, Creld2, Cry1, Csf2rb, Ctps1, Cxcr2, Cyc1, Cyp7b1,
Dab2, Dbx2, Ddit4l, Ddx39b, Ddx56, Dgat1, Dis3l, Dmxl2, Dnaja3, Dnajb11, Dpp9, Drd2, Dusp13a, Dusp6, Dynll1, Eci2, Edf1, Edn1, Eef1g, Efemp2, Efr3b, Ehbp1l1, Eif5a, Elf3, Ell,
Emilin1, Eps8, Erp44, F10, Fabp1, Fastk, Fat2, Fbl, Fdps, Fem1a, Fga, Fgg, Fhl3, Flnc, Flot1, Foxred1, Fst, Fth1, Gabrr2, Gadd45g, Gadd45gip1, Gar1, Gdf15, Gdpd2, Gfer,
Gfm2, Gpatch4, Gtf2f1, Gucd1, Gsr, GZMH, Hacd2, Hars1, Has1, Hcn1, Hdac6, Hdgf, Hdlbp, Hdc, Hgh1, Hsd3b7, Hspa5, Hspb1, Hspbp1, Hspd1, Htr2c, Hyou1, Ibtk, Idh3b, Igfbp4,
Il1r2, Il1rap, Il6st, Impdh2, Inhba, Ipo4, Isyna1, Itga7, Itgam, Itgax, Jpt2, Kcnn3, Kdelr2, Kera, Khdrbs3, Klhdc4, Klhdc7a, Klhl26, Mafa, Kmt5a, Krt28, Krtcap2, Ksr1, Lap3, Larp1b,
Leng9, Lman1, Lman2, Loxl1, Lrp2, Lrp8, Lrpprc, Lrrc59, Lsm2, Lsr, Ltb4r1, Magt1, Mall, Manf, Mars1, Mcrip2, Mdh2, Med19, Med24, Mif, Minpp1, Mmp19, Mmp9, Mogs, Mpg,
Mrc1, Mrpl12, Mrpl15, Mrpl38, Mrpl54, Mrps16, Mrps7, Mrto4, Mtmr7, Mvd, Mvp, Mxd1, Myd88, Mydgf, Nabp1, Nans, Nbas, Nedd8, Nek6, Nkx3-1, Noa1, Noc4l, Nol6, Nr2c2ap, Olfm1,
Olfm4, Olr1, Orm1, P2ry13, P4hb, Pa2g4, Parm1, Pcbp1, Pdia3, Pdia4, Pdia6, Pfn1, Pgam1, Pgd, Phb2, Phlda3, Pilra, Pkm, Plac9, Pnp, Pold2, Polr1a, Polr2h, Pop1, Pparg,
Ppif, Ppp1r14b, Ppp1r3b, Ppp1r3d, Praf2, Prr16, Psmb5, Psmd2, Psmg1, Pstpip2, Ptges2, Ptges3, Pgf, Ptpn1, Ptx3, Pygl, Rab44, Rara, Rasd1, Rasl11a, Rcc1, Relt, Rexo2, Rit2, Rnf149,
Rpia, Rpn1, Rrbp1, Rrp12, Rtn4, Ruvbl1, S100a11, Sae1, Sbno2, Scamp4, Scg2, Sdf2l1, Sdhaf2, Sec23b, Sec61a1, Sec61b, Selp, Sema6b, Septin5, Serpinh1, Sgf29, Sh2d7, Shmt2, Sim2, Slc11a1,
Slc16a10, Slc16a6, Slc25a3, Slc2a1, Slc39a14, Slc39a7, Slc40a1, Slc7a5, Snd1, Snrpa, Snx3, Socs3, Sod2, Sorcs2, Sox6, Sox9, Srm, Srprb, St3gal4, Stip1, Stt3a, Surf4, Susd6, Syn1, Syne4,
Synpo2, Tarm1, Tbc1d2, Tead3, Tex2, Tfdp1, Tfec, Tfg, Tgm2, Thop1, Timm13, Timm17b, Timmdc1, Timp1, Tinagl1, Tirap, Tkt, Tmem254, Tmem258, Tnfrsf1a, Tnfsf14, Tomm6, Top1mt, Tpm1, Trappc13,
Trem1, Trh, Trir, Tuba1c, Tubb4a, Tubb4b, Tufm, Ube2g2, Ube2m, Ubtd1, Uggt1, Unc119, Uqcc2, Uqcrc1, Vapa, Vars1, Vcp, Vdr, Wdr12, Wdr46, Xbp1, Ybx3, Znhit1, Znrd2

Gene set: GSE199606 2 V 7 RICIN MOUSE
Study: GSE199606
